GPR35 knockdown 96h HA1E
Homo sapiens, Enrichr library L1000 Kinase and GPCR Perturbations

Set type: genes differentially expressed after knockdown, knockout, mutation or overexpression of the named gene
Resource: https://clue.io/

Up-regulated or higher (300):
SLC25A42 PTGS2 RINT1 LINC00597 DDX27 NT5M H4C13 LYZL6 ZNF227 ARID4A CCDC25 CCDC30 TRIM27 H4C7 NRIP2 PHTF1 DNAH2 GNG13 FAM86C1P SH2D3A GPR50 DNAL4 CCT8L2 SSRP1 KIF5C
BBS9 ZBTB22 RPL39 SPRY4 SOAT2 OR7C2 USP49 CADPS FGFR2 PRKAR1B ZNF200 CCR4 BTRC UPK2 ZNF41 ROM1 KIAA0485 SLC6A20 GPKOW GATA2 AKAP6 PRKDC CHD9 TEX15 MSH6
SNTB1 HCG4 RRN3P1 FCGR1A NCOA3 ID2B GABRG3 TAFAZZIN LYPLA2 CNOT4 ABCD4 LCAT ZNF205-AS1 PKDREJ RPA4 IPO8 GABPA FLJ20712 SLIT3 CCR6 MEOX2 TFDP1 TAS2R14 CACNA1G FRMD4B
TRMT9B SCAND2P TBX10 EEF1A1 MUTYH SP1 SMAD5-AS1 MAP4K5 ERCC4 MSH3 PAAF1 MMP16 PATJ PRR14 CREBZF NUDT7 FEN1 PLA2R1 PPFIA3 NPAT CD2BP2 TMEM59L HLA-DRB6 CEP162 CT55
ATM GUCY1A2 NF1 CPSF7 APBB1 PGAP2 CRHR1 URB1 NPHP4 PPIA TAF9B RAPGEF3 PHF24 LPA RPS15 HPCAL4 TRMT13 WRNIP1 HRK STXBP3 ZIC4 THAP4 IKZF1 SLC49A3 GOLGA2P5
SAE1 BRWD1 RBM10 PRUNE1 RCC1L ARFGEF2 ATF7 KLF8 MAML3 PHF3 IFNA6 MAGI1 PKNOX1 CFAP44 CCR8 ANKS1B SAFB FAM163A HSPA4 ROBO4 ZNF3 NAA40 RBM5 IL21 PRMT8
MTHFSD TAF6L NTSR2 SMIM14 EGFR TMEM212 PTPN14 MATN4 SH2D3C RBM19 CTAGE1 ETV1 UBIAD1 HLA-DRB4 TBC1D29P UBC CREBBP SPINT3 KMT2D SLC25A30 TONSL COL11A2 CDK13 KCNAB3 RPS27
MYG1 IL9 FAM106A ZNF45 VPS13D RUSC2 NFRKB OR7A17 GART DRC3 DOC2A BCL2L10 NBR2 KRTAP4-7 PCDHGC3 RPS28 JRKL NUDC TNKS RPS23 SZT2 AMOT RPS20 ATXN2L VPS13B
TCEA1 NUP50 GFRA2 CCDC71 HOXD9 HIPK3 TRIM33 MCF2 GOLGA8A WDR59 RAD51B MLLT10 TRBV10-2 GDNF YME1L1 SLC24A1 RXRB GSTCD TPT1 MADD RPL7 CCN1 SPIDR RAB35 IL26
PRDM10 CCDC40 RPS3A HTR2A ZNF235 CHD5 DMC1 MTFR1 TLX1 H2AC4 SNAP91 STEAP1 SLC6A2 TMEM151B C22orf46P CTDSPL DDX19A ZC3H7B PKP4 ZBTB14 EPHA5 RPS29 FRMPD4 KCND1 PAK6
HS2ST1 DTNB USP29 ZC4H2 ZNF688 FUBP1 MCM3AP LPAL2 COPS5 TPPP MVB12B GOLGA8G RPL9 DNAJB4 FOXD3 CHRNB4 ING2 GBX1 CASP2 CDC5L B3GALT2 SOS2 UPK3A CUL4B PPP1R10
MDM2 KBTBD4 OR12D2 POLR2A LY6G6E MCM4 TINAGL1 RASSF8 RAB6A PCNX2 PRP4K PAX1 NASP GTPBP10 H2AX HTR1A ANKRD26 RNF40 CLDN11 PIK3C2G MRM2 MAX FLJ11292 DHX30 IL20RA

Down-regulated or lower (300):
FBXO22, KCNH4, TNRC6B, USP14, IKBKB, C5orf22, HDAC3, FOXN1, CUX1, VCL, PAIP1, IQCB1, ULBP1, GUCA1B, NCAPH, HROB, GPR39, CRACDL, SKA1, SLC12A3, SLC13A4, TSSK2, MAPK8IP3, IBA57, ATP2C1,
USP2, RIPK2, NLGN4Y, LNPEP, KATNBL1, DUS2, C13ORF41, GUCY1B2, GRTP1, CEACAM3, LILRB4, P3H3, CD180, ABCB11, NDUFA8, PAK4, FIG4, ZBTB43, FANCA, PYGO1, UCP3, MRPS18C, TTLL12, KLK15, HOXB8,
CDK1, MAPRE3, ARHGAP11A, RAB14, LOC440792, RC3H2, MPP3, EFNA2, PKMYT1, RMND5B, PSEN2, KSR1, RNF14, RSU1, ASMT, SKIC3, PDGFB, DOK3, EMILIN2, EIF1, SLC2A6, RHO, LIMK1, OPRL1, ZSCAN12,
DLEU2, LOC100506469, SENP5, DHDDS, STX7, ATP9B, BTBD7, TUBB7P, MSN, CUL2, TMPRSS5, SIPA1L3, AURKA, AFF3, KCNQ3, SOX1, WSCD2, LRRN2, CD44, PCGF1, HTR6, HTR1D, ZNF576, NPAP1, SKP1,
RS1, NRG2, TSG101, H3C3, LOC100131532, OTOF, KCNA10, CDKN2D, KRAS, SFT2D2, MED27, OTUD7B, SCN5A, P2RX3, KDM5B, MTMR10, KRT37, PDIA6, COL4A1, PCBD1, DLGAP4, MYT1, HCRTR1, NFIL3, ADAMTSL4,
FAM184A, COL19A1, PLGRKT, AKR7A3, RAB1A, BHMT2, INTS7, ASMTL-AS1, ARR3, ONECUT2, RCE1, ZSCAN2, H3-4, SACK1E, AVPR2, AUNIP, PRDM13, ACHE, RNF31, CENPO, CEP43, GOLGA2, QTRT2, UGGT1, TOPORS,
CNNM1, ZNF710, KRTAP5-9, FSTL4, MED25, TMEM127, E2F1, BCAP29, FOXL1, PLCB2, ZCCHC4, TREM1, GTF2A2, HTR3B, RECQL5, LARGE1, MLL4, TEDAR, TXNRD2, FGF6, MGAT5, RAB7A, ENTPD2, CDC25C, DNAJC13,
THTPA, SLC19A4P, TUBGCP5, ZNF197, CDX4, GJA8, POLR3F, H2BC15, PAPPA2, OR1F2P, PANK3, COQ3, PDX1, YIPF6, NDUFB4, CARD14, SDK2, OR2H1, EBI3, CCDC134, SLC12A9, CNGB3, LZTS1, SSTR1, FURIN,
SGK2, PSG1, MSI1, OXCT2, SNRNP27, ANXA11, RXFP3, TRDMT1, ATXN7L1, FGF22, TMEM120B, PADI4, RAD51, FAM193B, GLRA1, TOMM70, SLC5A2, KLF17P1, AANAT, USP32, RUNX1, APOC4, KRT3, PRSS23, MAST1,
LMX1B, PSMD1, TP53TG5, TPSG1, NAGLU, H2AP, ETV2, PLAC4, TBL1Y, TRPC2, SEC14L3, BICDL1, AQP6, TSSK1B, SLC45A2, ETV3, TEX13A, PACS2, F11, CACNG5, SLC66A1, ORC3, TRPC7, PPP3CC, RNF5,
FAM90A1, PRKN, EYA4, HMGXB3, SPATA31C2, WIF1, MKRN3, LILRB1, PSMB1, KYAT1, PRKAA2, ACO1, SNX3, RHEB, PLA2G3, AKAP4, PKP3, CRYBA4, MOS, NOP14-AS1, DDO, GPR32, POLR2L, NDUFAF5, UBE2B,
CD47, STMN3, ABCD1, NDUFA7, ANAPC13, AMELY, ZNF44, PLA2G5, ERP44, PLAA, FKBP4, RIN3, NCLN, ALX3, NRL, NDST2, CAPN11, STIM1, CDH22, USP9X, KLHL35, RAB40C, KRI1, DYNLT1, LPP
